Organism: Homo sapiens
Source: Enrichr library LINCS L1000 Chem Pert
Set type: genes differentially expressed after treatment with a drug or compound
Resource: https://clue.io/

Up-regulated or higher (49):
- ABHD4 (abhydrolase domain containing 4, N-acyl phospholipase B)
- ADI1 (acireductone dioxygenase 1)
- AGR2 (anterior gradient 2, protein disulphide isomerase family member)
- AKR1C1 (aldo-keto reductase family 1 member C1)
- AKR1C2 (aldo-keto reductase family 1 member C2)
- ALCAM (activated leukocyte cell adhesion molecule)
- BNIP3L (BCL2 interacting protein 3 like)
- BTN3A2 (butyrophilin subfamily 3 member A2)
- CADM1 (cell adhesion molecule 1)
- CES1 (carboxylesterase 1)
- COBL (cordon-bleu WH2 repeat protein)
- COL4A5 (collagen type IV alpha 5 chain)
- CRYZ (crystallin zeta)
- CYP4B1 (cytochrome P450 family 4 subfamily B member 1)
- DDIT4 (DNA damage inducible transcript 4)
- DKK3 (dickkopf Wnt signaling pathway inhibitor 3)
- FN1 (fibronectin 1)
- FOXO4 (forkhead box O4)
- FXR1 (FMR1 autosomal homolog 1)
- GLUL (glutamate-ammonia ligase)
- HMOX1 (heme oxygenase 1)
- HSPA1A (heat shock protein family A (Hsp70) member 1A)
- IGL (immunoglobulin lambda locus)
- LIMCH1 (LIM and calponin homology domains 1)
- MAGEA3 (MAGE family member A3)
- MAOA (monoamine oxidase A)
- ME1 (malic enzyme 1)
- MYLK (myosin light chain kinase)
- NAV2 (neuron navigator 2)
- NBR1 (NBR1 autophagy cargo receptor)
- NEBL (nebulette)
- NKX2-1 (NK2 homeobox 1)
- P4HA2 (prolyl 4-hydroxylase subunit alpha 2)
- PIK3R3 (phosphoinositide-3-kinase regulatory subunit 3)
- RGS1 (regulator of G protein signaling 1)
- RHOBTB3 (Rho related BTB domain containing 3)
- SATB1 (SATB homeobox 1)
- SCGB1A1 (secretoglobin family 1A member 1)
- SFTPA2 (surfactant protein A2)
- SFTPB (surfactant protein B)
- SFTPC (surfactant protein C)
- SFTPD (surfactant protein D)
- SLC5A3 (solute carrier family 5 member 3)
- SULT1A1 (sulfotransferase family 1A member 1)
- TBX3 (T-box transcription factor 3)
- TCIM (transcriptional and immune response regulator)
- TGM2 (transglutaminase 2)
- TNNC1 (troponin C1, slow skeletal and cardiac type)
- UCHL1 (ubiquitin C-terminal hydrolase L1)

Down-regulated or lower (45):
ASF1B CCDC85B CCNE2 CDC25A CDC45 CDC6 CDCA4 CENPU CSTA DTL EGR3 EMX2 ESR1 EZH2 FEN1 GINS1 GINS2 HLA-DQA1 IFITM1 KRT16 KRT23 LAGE3 LMNB1 LOXL1 MCM2
MCM3 MCM4 MCM6 MCM7 MELK MYBL2 NMU PAFAH1B3 PNP PRIM1 RAB31 RRM2 S100A9 SERPINE2 SFN SLC1A4 SLC29A1 SPRED2 TCFL5 TUBB2A

Gene list: LJP005 MCF7 24H-radicicol-0.37
